LJP005 BT20 24H-WH-4-025-1.11
Homo sapiens, Enrichr library LINCS L1000 Chem Pert

Set type: genes differentially expressed after treatment with a drug or compound
Resource: https://clue.io/

Up-regulated or higher (34):
ARF3, BCL6, CALM1, CHN1, COL1A2, COLEC12, CP, CYB5A, DAPK1, FRAT2, GAS1, GLUL, H1-2, IRS2, KLK11, LAMP2, LUM, MAGEA3, MAGEA6, MSMB, NET1, PIR, PON2, PRUNE2, RAP1GAP,
RBM47, RNASE1, SELENOP, SERINC5, SLC11A2, TMT1A, TPD52, TSC22D3, TWIST1

Down-regulated or lower (42):
- AREG (amphiregulin)
- BTG3 (BTG anti-proliferation factor 3)
- CAVIN1 (caveolae associated protein 1)
- CCND1 (cyclin D1)
- CD24 (CD24 molecule)
- CD44 (CD44 molecule (IN blood group))
- DDX10 (DEAD-box helicase 10)
- DKK1 (dickkopf Wnt signaling pathway inhibitor 1)
- DUSP1 (dual specificity phosphatase 1)
- FAS (Fas cell surface death receptor)
- FHL2 (four and a half LIM domains 2)
- FOSL1 (FOS like 1, AP-1 transcription factor subunit)
- FXYD5 (FXYD domain containing ion transport regulator 5)
- G0S2 (G0/G1 switch 2)
- GLS (glutaminase)
- GPRC5A (G protein-coupled receptor class C group 5 member A)
- GSDME (gasdermin E)
- GTPBP8 (GTP binding protein 8)
- HGF (hepatocyte growth factor)
- HOPX (HOP homeobox)
- ID1 (inhibitor of DNA binding 1)
- ID3 (inhibitor of DNA binding 3)
- IGFBP7 (insulin like growth factor binding protein 7)
- ITM2A (integral membrane protein 2A)
- KRT18 (keratin 18)
- MET (MET proto-oncogene, receptor tyrosine kinase)
- MICAL2 (microtubule associated monooxygenase, calponin and LIM domain containing 2)
- MICB (MHC class I polypeptide-related sequence B)
- MXRA7 (matrix remodeling associated 7)
- PHLDA1 (pleckstrin homology like domain family A member 1)
- PRSS23 (serine protease 23)
- RHCG (Rh family C glycoprotein)
- S100A10 (S100 calcium binding protein A10)
- S100A2 (S100 calcium binding protein A2)
- SERPINH1 (serpin family H member 1)
- SFN (stratifin)
- SRP72 (signal recognition particle 72)
- SRPX (sushi repeat containing protein X-linked)
- TM4SF1 (transmembrane 4 L six family member 1)
- TPM1 (tropomyosin 1)
- TSPAN4 (tetraspanin 4)
- TUBB6 (tubulin beta 6 class V)
